Organism: Homo sapiens
Source: Enrichr library Sciplex Drug Perturbation Signatures 2025
Set type: genes differentially expressed after treatment with a drug or compound
Resource: https://jaspar.elixir.no/

Up-regulated or higher (499):
LTBP1, IFITM3, SLC7A2, PRXL2A, MARCKSL1, KDELR1, ILRUN, ADGRG6, RTF2, PIK3R1, DSPP, PKIB, ATOSA, MYT1, TAX1BP1, WDR45, MPHOSPH9, ZMYND8, PRRC2B, NAA35, TMBIM6, S100A10, BSG, UBE2Z, DCAF7,
PATJ, LARGE1, CHD8, WWP1, CLU, CERCAM, ZFAND6, ROCK1, SUPT6H, RAD51C, GCC2, SYNPO2, EPHA7, PRPF8, ATXN7, TMEM164, MYL12A, SPSB1, DNM1, SCAF11, OXA1L, PGM2L1, ADAMTS19, AFDN, IFT43,
YPEL3, NCOA2, NPAS3, RPS13, ELAPOR1, RNF115, FAM13B, CDK6, FREM2, DLG5, GLG1, ITPRID2, UBE2H, HSP90AA1, MYO1E, GPR137, SH3BP5, HSPH1, AMZ1, PRKG1, ZFC3H1, CALR, DENND1B, ENTREP1, ZNF638,
RPS11, LRPPRC, SHISA9, ARFGEF2, TMEM150C, NFIB, DCP1A, PRRC2C, SNX14, MDM2, KLHDC10, PLEKHA6, ARHGAP35, CYRIB, ANKRD11, PPM1H, CD81, MED13L, MDGA2, SLC38A1, KDM5B, MIDEAS, RBM26, BRWD1, MIA3,
PLCB4, DOCK4, JAK1, NAALADL2, RSL1D1, TGOLN2, HUWE1, CD24, AGPAT3, WDR70, NUCB2, MAF1, GOLPH3L, REST, OSBPL9, UBE2G2, ALCAM, PIK3CB, SLC25A24, SPG11, CLASP2, SEC61A1, CMBL, AOPEP, PRSS23,
BLTP2, PTPN1, RPL13A, TUG1, ABCC5, TENM3, GRN, MCCC2, PAPSS2, FBP1, CTSD, EPS15L1, ELOVL5, ZNF346, RDX, NAP1L1, NPC1, BCL2L1, ATXN7L3B, MAVS, FRS2, MAPT, RPLP1, MALRD1, DEPTOR,
OSBPL2, CSPP1, SRBD1, CA12, MNAT1, SLC12A2, CCDC170, ATE1, LNX1, EEF1A2, RPL18A, HHAT, DNAJB6, NDUFS1, EMSY, PARN, CPNE3, AP1S1, N4BP2L2, MYOF, USP34, PCYOX1, CPT1A, APPBP2, C5AR2,
CELF1, SNX17, SOS1, ECPAS, KRT19, TMEM131, CALCR, SDK1, ATP2B1, JMJD1C, HSP90AB1, RGS17, SMARCC2, EEIG1, TPD52L1, USP8, KMT5B, GOLGB1, HSPA1A, CNPY2, PRSS8, EIF4B, STK38, SEC24D, IREB2,
PTPRG, RPS28, SMARCC1, CUEDC1, USP9X, PLEC, EHMT1, BTBD9, PTPRK, H2BC8, PSMD1, DDX17, CTBP2, PRLR, DOCK6, CHD6, TOB1, HSPA8, HERPUD2, VPS13B, ANK3, RPL19, CDPF1, SCD, CCND1,
ATP5MF, PSMD6, RAB5A, PABPC1, NUP210, SYNGAP1, CDK19, PIEZO1, KATNIP, RNF43, DDX24, PAWR, APBB2, SYTL4, GOLM2, AFF4, STARD13, RPS27A, EIF4G3, ARSD, LGALS3BP, ARIH1, PRDX5, RSRP1, MED23,
WWC1, RPN2, SLC9A2, NXNL2, UBXN4, FOXP1, LDAH, UBE2N, NR3C1, ZBTB44, P4HA1, RPL28, CHMP1A, SFTPA2, CCNT1, MAN1A1, PGR, TLK2, RPS2, MBOAT7, STX16, GPRC5A, COL4A5, HIBADH, SLC7A6,
SACK1B, KCNK6, RPSA, LRIF1, MARCHF7, GIGYF2, LAMP2, NEBL, MGP, FNBP4, DDI2, EXOC4, STARD10, PDCD6, ENSA, CHST15, MMP16, CST3, SENP6, PAIP2, ZDHHC24, ATP6V0A1, MXD4, IMMP2L, PRKCE,
H2AC6, SLC25A43, THBS1, RPS23, SLC26A2, NAA50, CERS2, ERI3, HSPB8, LUC7L, XPC, S100A14, RXRA, HSPA9, TOP6BL, TYW1, KCNJ3, VPS72, LRP10, ITGB4, CLTC, SEZ6L2, CMTM6, NBEAL1, EMP2,
HNRNPC, STC1, GNAS, EEF2, PLOD2, FKBP4, XIAP, SLC9A8, MECOM, MMAB, JADE2, TPT1, SPAG9, CDC42SE1, RPLP0, NRAS, PYGB, NUFIP2, EPCAM, SOD1, CGN, IGFBP4, UBR4, SF3B3, GRINA,
KIF1C, SLC38A2, SMYD3, HIP1, FTH1, ADCY9, CTNNA3, ERC2, ZDHHC9, NRIP1, PREX1, ZYG11B, ACTN4, ANKIB1, MACROD2, RPL31, HACD3, PPP3CA, BCL2, SERBP1, MACO1, CHRNB4, NOS1AP, SCAMP2, USP22,
H4C8, ORAI2, MUSK, HOOK2, HSPD1, MAP3K2, GSE1, RHOBTB3, TFAP2C, RPS8, OPHN1, PEAK1, FGD4, ATP6V1G1, MUC1, ZNRF1, HIPK2, CDH18, NT5C2, KPNA6, THRAP3, RETREG1, GATAD2A, SNTB2, STRBP,
EGFL7, TBC1D9, MTA3, CCND3, DDX3X, NHERF1, EP400, NFAT5, CEMIP2, TMEM64, NCKAP5, IFI6, HRNR, RPS5, DIAPH2, MCC, MAP2K5, ZC3HAV1, ITM2B, ZRANB3, MBD5, FXYD3, RPL18, SERF2, CPA6,
CYB561, MED13, CCSER1, SLC43A2, BCAS3, HDGFL3, NUBPL, LY6E, MLXIP, BLTP1, MAPK3, URB1, ZKSCAN1, HLA-E, SELENON, DOCK8, ANXA2, LGALS12, TATDN1, NPEPPS, SGMS1, PROC, ARSG, UBE2I, PPIB,
MAP2K2, ZBTB4, MLLT3, MBTPS1, CSTPP1, MSH3, TNRC6B, LMBR1, SLC35E2B, NPNT, TRIM56, SMURF1, ERBB3, ISG20L2, RPS19, COL5A1, FLNA, UBL4A, ARMCX5-GPRASP2, SZRD1, POM121, RPS9, CSDE1, KCNK1, EPB41L5,
TM7SF2, PDZRN3, HEATR5A, GREB1, SCAMP3, NIPBL, CALM1, NRG3, PUM2, WIPF1, NBAS, TPR, ARF1, NVL, STAG2, ECE1, ERN1, AHNAK, TNRC6A, SLC39A6, B4GALT1, CANX, SRPK2, PUM1

Down-regulated or lower (497):
UBE4B, UGDH, RBFOX2, LCOR, SULF2, CALM2, CTCF, XRCC5, GPBP1, JARID2, TOPBP1, NARS2, SYNCRIP, SYNE2, ZBTB7A, ATP8B1, CDK5RAP2, WDR62, ZMYM2, ENAH, PPM1L, PFKFB3, MYADM, TCF7L2, RAD51B,
SIDT1, CDC37, RPRD1A, FCHSD2, DOP1B, FGF13, RALA, SLC6A14, TMTC2, MAP4K5, LARP4B, WDFY3, NDUFB1, FDPS, THSD4, WEE1, NR6A1, UEVLD, POLK, RC3H2, SPG7, DICER1, GFRA1, CRTC1, HS6ST3,
CREBBP, SCML2, EXT1, NCOA1, GIPC1, EPC1, TPM3, GPBP1L1, CLIP1, GSN, CNOT2, IPO9, TIAL1, PAFAH1B1, SMG6, SLF2, CDC25C, PPP3CB, RPN1, LDLR, SATB2, HS3ST3A1, CLIC4, LIN52, PRC1,
FANCI, GATA3, LRP8, PPFIA1, USP32, LATS1, ASCC3, NHS, KLC1, YWHAE, RNASE3, FANCD2, CDC5L, TUBD1, CTDSPL2, ELOF1, DCAF10, CMIP, EIF3B, RHOA, TANC2, NRDC, HAT1, SERINC5, MYB,
NIN, ACACA, TRIR, USP13, EPC2, PSPC1, KDM3B, FZR1, SMURF2, STK17A, ADGRV1, HACD2, NSD2, MAP3K4, SF3A2, ELOVL7, SH3RF1, BMP7, RPS12, RORA, PPP2R3C, MAP7, ASL, TRAPPC10, RMND1,
RCOR1, DNAJC1, PPM1B, PSMB1, RBM47, POLA2, TMCC1, BRCA2, GAREM1, MAGI3, RPL26, USP42, RABEP2, CTTN, ANKS1B, RNF38, ARB2A, NMD3, UGGT1, MAPK8IP3, SPTBN1, EVL, PSMD14, CENPF, POLR2A,
LSR, COA1, PI4KA, ENOSF1, SQLE, CCDC85C, ESYT2, MYO16, NDUFB9, USP1, PPP6R2, CDT1, MYBL2, LAPTM4A, TAC4, CMSS1, SCLT1, PARD3, AVL9, HIF1A, OSGIN2, DNAJC5, PRKDC, YTHDC1, KNL1,
PTPN3, SMC4, CD63, ZNF721, ZBTB2, RFC3, XBP1, HSPB1, NSRP1, ELL2, AKAP1, BLM, NCOR1, MBNL3, SCARB2, ARFIP1, SIK3, STK24, H2AZ1, CCSER2, GREB1L, GMPS, SYTL2, DPYD, GMDS,
TMPO, SKA2, SS18L1, PRR11, UNC13B, SNX24, ATAD2, ATAD2B, DIAPH3, ATXN7L1, SRP54, AREG, FOCAD, MACF1, TRA2A, NCOA3, MIER1, LARP1B, KLF6, CMC2, BICD1, PDS5A, GSK3B, SLC33A1, FUS,
PDE6D, CEP128, ST8SIA6, H1-10, RAB31, ULK4, RAB40C, TRIO, NUP133, HNRNPD, LRP1B, DTNA, COPS6, COIL, RHEB, RSRC1, DTNBP1, KAT6A, CLSPN, HAUS1, MDM4, SGO2, NALF1, CENPB, SPIRE1,
RASSF3, RNF168, ERC1, AP3M1, BAZ1B, KIF4A, MAD1L1, NECAB1, HELZ2, TRIM37, ISG15, L2HGDH, POLA1, STAT1, TJP1, FNBP1, IL4R, GNA12, SLC31A1, SLC19A1, TNRC18, TPM4, ATG7, ASF1B, LTO1,
PPP2R5C, KRT18, TOMM20, NTN1, MTSS1, RBPMS, TBL1XR1, ACP6, SNF8, SMG5, DKK1, ERBIN, DHDDS, PACS1, LMNB1, MAST4, NOP56, CELSR2, ZNF277, RAD21, ARL3, SEPTIN9, RASAL2, LLGL2, MAST2,
GPR107, EPN2, KSR2, NAV1, FRMD5, POTEF, CENPP, IRF2BP2, CAPZB, MASTL, PMEPA1, GLS2, LOC112694756, STIL, TET2, UBE2D2, LSM4, FBH1, SYT1, NEMP1, PGP, GPSM2, COPA, CCDC88C, BRAF,
RPL37A, LSM14A, PALLD, ZNRF3, CUL9, TUBA1B, HNRNPAB, CFDP1, ZFHX3, ZNF354A, GSTCD, HPCAL1, USP6NL, KIF1B, THADA, FAM222B, SPTAN1, VPS37C, UBAP2, ESR1, PTEN, GDI2, SOCS4, ERBB4, GINS2,
GPD1L, TFF1, KANSL1, KMT2C, AK3, GTF3C5, PPP2R5E, BARD1, ATP2A2, DCPH1, RBMS1, CELSR1, ST3GAL1, YLPM1, IGF1R, PPP6R3, TRIM24, ADNP, VMP1, COBL, BPTF, TM2D1, BRIP1, DPH6, PCMT1,
CLSTN2, GEN1, MROH1, PDSS2, STC2, UBE2E2, ADARB1, RYBP, ABCC1, TIAM1, CFAP44, MUC16, MGRN1, LPCAT1, HMG20B, DTNB, DGKH, RAP1B, H4C3, RACK1, CDK13, DNAH14, NHSL1, FN1, LCLAT1,
PDE8A, POLE2, LRPAP1, HNRNPA2B1, DAD1, AKAP8L, KHDC4, PBX3, RPRD2, DLC1, SDCCAG8, RFWD3, CHD9, XRRA1, KIF2A, RAB6A, FAM174B, ATF7IP, NOA1, DNAJC7, BRCA1, SKP1, NUCKS1, MYO9B, SHCBP1,
WDHD1, GRHL2, BRF1, GLI3, FANCA, CCDC14, RTN4RL1, NUP160, POLDIP3, PBX1, LURAP1L, RANBP17, GNA14, TMSB10, CD9, PTGES3, SPIRE2, XPR1, PRICKLE2, WWP2, GSPT1, ANKRD36, TUBB, SPTSSB, MCM6,
NCOR2, RALGAPB, TAF2, BCAS4, PDLIM5, PIAS1, TRAPPC9, DNMBP, ACAP2, MAP3K9, LRIG1, GAN, MKI67, PRMT1, LMNA, PRKCA, KIF18B, UBE3D, TPX2, PARD6B, VCL, FAF1, VRK1, ADCY8, RTN4,
PPHLN1, ATG5, TGFB2, RPL35, HERC1, SPG21, XRCC4, CIP2A, PDIA6, LMAN2, HELLS, PPM1D, SPC25, ASAP1, ARHGAP11B, IGFBP5, NCBP2, MRPS25, MAN1A2, MB21D2, MON2, PFN1

Gene list: MCF7 ALVESPIMYCIN 10NM 24H
